Organism: Homo sapiens
Source: Harmonizome dataset CMAP Signatures of Differentially Expressed Genes for Small Molecules
Set type: small molecule perturbation
Association: gene-small molecule associations by differential expression of gene following small molecule perturbation
Measurement: gene expression by microarray

Increased expression (97):
- ADORA3 (adenosine A3 receptor)
- ALOX5 (arachidonate 5-lipoxygenase)
- AMIGO2 (adhesion molecule with Ig like domain 2)
- ANKRD1 (ankyrin repeat domain 1)
- ARC (activity regulated cytoskeleton associated protein)
- ASIC1 (acid sensing ion channel subunit 1)
- ATF3 (activating transcription factor 3)
- BIRC3 (baculoviral IAP repeat containing 3)
- BTRC (beta-transducin repeat containing E3 ubiquitin protein ligase)
- C8ORF60
- CCN1 (cellular communication network factor 1)
- CCNO (cyclin O)
- CDC14A (cell division cycle 14A)
- CDKN1C (cyclin dependent kinase inhibitor 1C)
- CLDN1 (claudin 1)
- CTBP2 (C-terminal binding protein 2)
- CXCL2 (C-X-C motif chemokine ligand 2)
- CXCL6 (C-X-C motif chemokine ligand 6)
- CXCL8 (C-X-C motif chemokine ligand 8)
- CYP2C9 (cytochrome P450 family 2 subfamily C member 9)
- DDIT3 (DNA damage inducible transcript 3)
- DENND3 (DENN domain containing 3)
- DNAJC3 (DnaJ heat shock protein family (Hsp40) member C3)
- DUSP2 (dual specificity phosphatase 2)
- EGR1 (early growth response 1)
- ETS1 (ETS proto-oncogene 1, transcription factor)
- ETV6 (ETS variant transcription factor 6)
- FGF5 (fibroblast growth factor 5)
- GPRC5B (G protein-coupled receptor class C group 5 member B)
- GSTM5 (glutathione S-transferase mu 5)
- HDAC9 (histone deacetylase 9)
- ICAM1 (intercellular adhesion molecule 1)
- ID2B (inhibitor of DNA binding 2B (pseudogene))
- IFFO1 (intermediate filament family orphan 1)
- IFIT2 (interferon induced protein with tetratricopeptide repeats 2)
- IL6 (interleukin 6)
- IL7R (interleukin 7 receptor)
- ITPR3 (inositol 1,4,5-trisphosphate receptor type 3)
- KCND2 (potassium voltage-gated channel subfamily D member 2)
- KCNH2 (potassium voltage-gated channel subfamily H member 2)
- KCNJ1 (potassium inwardly rectifying channel subfamily J member 1)
- KCTD17 (potassium channel tetramerization domain containing 17)
- KRT34 (keratin 34)
- LRCH4 (leucine rich repeats and calponin homology domain containing 4)
- LRRFIP1 (LRR binding FLII interacting protein 1)
- LRRN3 (leucine rich repeat neuronal 3)
- MAP3K7CL (MAP3K7 C-terminal like)
- MFAP3 (microfibril associated protein 3)
- MPZ (myelin protein zero)
- MYO9B (myosin IXB)
- NAB1 (NGFI-A binding protein 1)
- NAV3 (neuron navigator 3)
- NFKB2 (nuclear factor kappa B subunit 2)
- NR4A2 (nuclear receptor subfamily 4 group A member 2)
- OASL (2'-5'-oligoadenylate synthetase like)
- OGFR (opioid growth factor receptor)
- OPRL1 (opioid related nociceptin receptor 1)
- ORC5 (origin recognition complex subunit 5)
- PCDH7 (protocadherin 7)
- PCSK6 (proprotein convertase subtilisin/kexin type 6)
- PIP5K1A (phosphatidylinositol-4-phosphate 5-kinase type 1 alpha)
- PKNOX2 (PBX/knotted 1 homeobox 2)
- PLBD1 (phospholipase B domain containing 1)
- PRLH (prolactin releasing hormone)
- PTGIS (prostaglandin I2 synthase)
- PTGS2 (prostaglandin-endoperoxide synthase 2)
- PTPRR (protein tyrosine phosphatase receptor type R)
- PVR (PVR cell adhesion molecule)
- RCN3 (reticulocalbin 3)
- RGS4 (regulator of G protein signaling 4)
- RNF185 (ring finger protein 185)
- RPS14 (ribosomal protein S14)
- RTEL1 (regulator of telomere elongation helicase 1)
- S1PR1 (sphingosine-1-phosphate receptor 1)
- SBNO2 (strawberry notch homolog 2)
- SHISAL1 (shisa like 1)
- SIGLEC6 (sialic acid binding Ig like lectin 6)
- SLC12A4 (solute carrier family 12 member 4)
- SLC9A2 (solute carrier family 9 member A2)
- SLC9A3 (solute carrier family 9 member A3)
- SYNDIG1 (synapse differentiation inducing 1)
- TGFB2 (transforming growth factor beta 2)
- TLE1 (TLE family member 1, transcriptional corepressor)
- TMOD1 (tropomodulin 1)
- TNFAIP3 (TNF alpha induced protein 3)
- TNFRSF13B (TNF receptor superfamily member 13B)
- TNFRSF8 (TNF receptor superfamily member 8)
- TYMS (thymidylate synthetase)
- UGCG (UDP-glucose ceramide glucosyltransferase)
- UTY (ubiquitously transcribed tetratricopeptide repeat containing, Y-linked)
- VPS13C (vacuolar protein sorting 13 homolog C)
- XYLB (xylulokinase)
- ZC2HC1C (zinc finger C2HC-type containing 1C)
- ZC3H13 (zinc finger CCCH-type containing 13)
- ZC3HAV1 (zinc finger CCCH-type containing, antiviral 1)
- ZFP36L2 (ZFP36 like 2 zinc finger CCCH-type)
- ZNF224 (zinc finger protein 224)

Decreased expression (98):
A1CF, ALDH2, ARHGAP24, ARHGEF16, ARID3A, ASB13, B3GALT4, BAP1, BEND5, BMP15, C1RL, CATSPERZ, CDKL3, CEMIP, CFAP44, CHRNA9, CHST8, CLEC2B, CPEB1, CPSF7, CSF1R, CTC1, CTDP1, DNAH7, DNAL4,
DPY19L2P2, EN1, ERN2, FAM222B, FARP2, FLVCR2, FRS3, GIT1, GLS2, GMIP, GPR19, H1-3, H2AC13, H4C4, HDAC5, HROB, HSD17B2, HSD17B8, IDI2-AS1, IL2, IL4R, ISYNA1, ITGA10, JAM3, KCNMB3,
KIAA0513, KRT75, KRT86, KRT9, LINS1, LMO7, LOC729164, LRP3, LYPD3, MANBA, MAST3, MVP, MYO1F, NKX3-2, NUDT6, OR12D2, PAQR6, PCOLCE, PDE12, PODXL2, QSER1, RAD54L2, RNF2, SARS2, SCAI,
SCGB2A2, SDC3, SLC38A12, SLC46A3, SLC4A8, SPIDR, SPTLC3, ST6GALNAC2, STARD3, TENM4, TMC7, TNFRSF14, TRIM66, UAP1L1, UGT8, USB1, ZDHHC18, ZMAT5, ZNF137P, ZNF204P, ZNF205, ZNF230, ZNF350

Set: mianserin-5786
